Perturbed factor: Prmt1 (DataSet_11_325)
Species: Mus musculus
Database: KnockTF
Method: differential expression after knockdown or knockout of a transcription factor or cofactor; direction is not given

Most changed genes, in the source's order (500):
Ghrh, a, Psg17, 4933406J10Rik, Pitx3, Psmb6, Cntnap5a, Hpn, 4930478L05Rik, H2-M1, Tigd4, Dlx5, Klk7, Vstm5, H2-Q1, Slc28a2, Spata21, Lyz3, Mir744, Axin2, Mir344b, Bpifb6, 2010009K17Rik, Rragd, Fry,
Siglece, 1700110K17Rik, Mir5100, AU040972, Hoxc5, Snord92, Grhl2, Csn2, Ly6c2, Atp8b3, Hes3, Actl6b, 1700019G24Rik, Klrc1, Mansc1, Ppm1n, Klk9, Cdkn1c, Abcc12, Cdh1, Mmp1b, Phxr4, Piwil4, Skor1, Wdr72,
Usp44, Wap, 2310020H05Rik, Ttc23l, Cdh6, Colec10, Arhgdig, Ephx3, Nrtn, Srd5a2, Mplkipl1, Il1rapl1, Stard8, Gpnmb, Or10v1, Iigp1c, Clec4d, Pdia2, Gal3st3, 4833419F23Rik, Cdk15, Gpr25, Myoc, Ush2a, D430041D05Rik,
Slc24a3, Ptk6, Srms, Lrrc34, Cd1d2, Rpe65, Gm3893, Agbl4, Tnfrsf9, Tas2r143, Hoxa10, Clec2f, Ceacam-ps1, Tmem145, Kcnc1, E230029C05Rik, Cend1, 1700011L22Rik, Gm1110, Robo3, Upk2, Tagln, Pou2af2, 1600029I14Rik, Esr1,
Popdc1, Tbata, Krt31, Gm2897, Trim52, Mir1941, Guca1b, Pcdhb3, Kcnip2, Maob, Mir98, Pnliprp1, Bhlha15, Tas2r135, Gm9895, Gpbar1, Gpr21, Acss1, Dmrta1, Casz1, Rfpl4, Aspdh, Lrit1, Mcpt8, Golga7b,
Ffar4, Asb10, Leap2, Gm5082, Eci3, Oasl1, Otop1, Snora44, Serpinb5, C4bp-ps1, Il10, Igfn1, Fmo6, Gpa33, Mixl1, St8sia6, Cyct, Elf5, Rem1, Wfdc15b, Gm6639, Rxfp1, Bglap2, S100a9, Lce6a,
Hsd3b6, Nr1h5, Bmpr1b, Mcoln2, Cyp2j8, Mpl, Mfsd2a, Aadacl3, Angptl7, Cort, Otof, Ppp2r2c, Prom1, Kdr, Dao, Upk3bl, Mmd2, D830026I12Rik, Cntnap2, Vmn1r44, Lair1, Aurkc, Foxa3, Rsph6a, Etv2,
Abca16, C330022C24Rik, 4933417O13Rik, Tenm3, Mir23a, Ces1e, Mt3, Mc1r, Col6a4, Ccrl2, Gadl1, Slc22a13, Klhl40, Gm5779, Lingo3, 1500009L16Rik, Bpifc, Il12b, Gabarap, Hsf5, Tac4, Krt28, Nags, Lyzl6, Ube2frt,
Prkch, Vsx2, Esrrb, Chga, Slc28a3, A230056J06Rik, 9330111N05Rik, Mir1904, Bmp4, Ang2, Baalc, A430088P11Rik, D930007P13Rik, Tssk1, Snord66, Atp13a4, Trat1, H2-T22, Ankrd66, Mir693, Gm4566, Cplx4, Cidea, A430093F15Rik, Ms4a4c,
8430431K14Rik, Abcc2, 1700054A03Rik, Tceal7, P2rx7, Fam180a, Best2, Apol9a, Sdr42e1, Gm3558, Mfng, Acmsd, Gm16897, Krt33b, Hap1, Col22a1, Mir484, G730013B05Rik, Mctp2, Snord65, Ecscr, Slc30a2, Itgax, Pgc, Amh,
Lrtm1, Neurl3, Tnfsf18, Slamf9, Ifi205, Or5m3b, D330050G23Rik, Gm9054, Dkk2, Ambp, Cnr2, Mtus2, Tas2r108, Nlrp2, Myo16, Scrg1, Lrrc25, Tecta, Tyms-ps, Cryba1, Omg, Slc26a3, Macc1, Prl7d1, Hapln1,
Tnp2, Tmprss2, Pcdhb6, Ppp2r2b, Tll2, Arhgap36, 9030619P08Rik, AW011738, Gm57858, Aloxe3, Col9a3, Ryr1, Ca12, Oas2, Pla2g4b, Lrrn4, Emilin3, Fgf2, I830077J02Rik, Skint4, Cytl1, 2310005E17Rik, Gm4952, Pgm5, Myo15a,
Tmed6, Apol9b, Fcgr2b, Rprml, Fras1, Zscan10, Mospd4, Cst6, Ttc22, Cyp3a13, Tsks, Il11ra3, 4930444P10Rik, Col19a1, Resp18, Efhd1, Colgalt2, Gm3230, Erich2, Ppp1r1c, Prg3, Or4f14d, Ppp1r14d, Ckmt1, Ebf4,
Ppp1r16b, Hnf4a, 1700010B08Rik, Eef1a2, Actrt3, Qrfpr, Sis, Fgb, Sh2d2a, Them5, Gm5544, Neurog2, Gm5105, Gm11837, Necab1, Cngb3, Pm20d2, Acnat1, Or2k2, Frem1, Ifne, Cyp4b1, Heyl, Epha8, Hspb7,
Tmem82, Hes5, Gnai1, Slc30a3, Lgi2, Cox7b2, Slc10a4, Gm6116, Dspp, Sgsm1, Col26a1, Gm6578, Kbtbd12, Vmn1r40, Vmn1r43, Atp2b2, Cecr2, Tuba3a, Clec1a, Klrc3, 2900092C05Rik, Psg16, Mir330, Ceacam16, Hamp,
Fam187b, Zfp819, Mir344g, 1600010M07Rik, Gm10584, 4930483O08Rik, Nps, Mrgprg, Adprhl1, 4933416M07Rik, Gm3985, Nat3, Rtbdn, Neto2, Ces5a, Ces2f, Plcg2, Irf8, Pdgfd, Mbd3l2, Or7e178, Ankk1, Islr2, B930092H01Rik, Mrap2,
Cldn18, Cacna2d2, H60c, Rspo3, C730027H18Rik, 1700094J05Rik, Onecut3, Ntn4, Lgr5, Ptprr, Il22, Vmn2r87, 4933406G16Rik, Mir218-2, Kcnj12, F930015N05Rik, Asgr1, Mir423, Evi2a, Ppm1e, Cd300lg, Fmnl1, Icam2, Plek2, Zdhhc22,
3110009F21Rik, Crip2, Adarb2, Nme8, Btn1a1, Prl2a1, Gm10790, 1700029N11Rik, Gm904, Pitx1, Tmem171, Naip1, Thrb, Zfp488, Gm8267, Slc35f4, Or5au1, Fitm1, Fgf9, Adra1a, Mir320, Mir687, Scel, Mir20a, 1700047G03Rik,
4930413F20Rik, Fbxo43, Odf1, Dpys, Ccdc166, Apol11a, Apol7e, Gm5475, Krt84, Tssk2, 1600019K03Rik, Tigit, Gm6936, 4930542D17Rik, Gpr15, Bace2, Ccr6, Plg, Mrgprh, Gpr31b, Prss30, Neurl1b, Rps10, Cyp4f14, Atf6b,
Lta, Fut4-ps1, Gtf2a1l, Gm10556, Pcdha9, Gm4841, Myoz3, Slc14a1, Gpha2, A330032B11Rik, Tdrd1, Gabrq, Zfp92, 4930513O06Rik, Kcne5, Asb9, Capza1b, Ddx60, Slc16a8, Gprc5c, Prtn3, Ces1a, Epha1, Kcnu1, Gdap1l1
